CDC7 knockdown 96h A375
Homo sapiens, Enrichr library L1000 Kinase and GPCR Perturbations

Set type: genes differentially expressed after knockdown, knockout, mutation or overexpression of the named gene
Resource: https://clue.io/

Up-regulated or higher (300):
AAGAB, ADAM30, ADCY1, ADCY9, AGPAT4, AGRP, ANKMY1, ANKS1B, ARHGEF7, ATF7IP2, ATP6V0A2, AVPR1A, B3GALT5, BCL2L10, BLZF1, BPESC1, BTBD18, BTNL2, BTRC, BZW2, CACNA1E, CACNG1, CBLB, CCDC51, CCDC71,
CCDC82, CCDC92, CD84, CDK13, CELF1, CHRNA10, CHRNE, CLN8, CLSPN, CMKLR1, CNOT4, CNR2, COPS8, CPN1, CPSF4, CRIP1, CSF2, DCAF13, DCP1A, DDR1-DT, DGCR6L, DLGAP2, DNTTIP2, DOCK6, DPH2,
DRD3, DRICH1, DYNC1LI1, E2F3, ECE2, EFCAB6, ELK4, ENTPD7, EPHA5, EPS15L1, ERC1, EXOC6B, EXTL1, FAM106A, FAM204A, FASLG, FETUB, FGF23, FLAD1, FMO6P, FOXD2, FOXE3, FOXP3, FSHB, FUT5,
GAD2, GDAP2, GDNF, GH2, GJA9, GP5, GPR50, GRAP, GRM6, GUCY1B2, GUCY2D, GUCY2F, H2AC15, H4C7, HECW1, HES1, HIF3A, HLA-DOA, HOXA10, HOXC11, HOXD9, HTR1A, HTT, ID2B, IGF1R,
IGH, IGHV5-78, IL12RB1, IL1A, IL9R, IMPG1, INPP1, INSRR, IRGQ, JAK3, JPH2, KCNA1, KCNA2, KCNAB1, KCNAB3, KCNC2, KCNMB3, KDM4A, KDM8, KERA, KIAA0509, KIAA1654, KIR2DL1, KIR2DL3, KIR2DL4,
KIR2DS1, KIR2DS2, KIR2DS4, KIR3DL1, KIR3DL3, KIR3DS1, KLHL18, KPLCE, KPNA1, KPNA6, KRT38, KRTAP1-1, LAD1, LHB, LINC00474, LINC01711, LINC02249, LLPH, LPAL2, LRRC61, LUZP4, LZTS1, MAPK4, MAU2, MC1R,
MC5R, MEAK7, MECP2, MED25, MIER2, MIF, MKRN3, MLL4, MLXIP, MMP27, MR1, MT4, MTMR10, MTMR8, MTRF1L, MYCNOS, MYO5A, N4BP1, N4BP3, NABP1, NAV3, NCLN, NEU2, NEUROG3, NFAT5,
NFKB1, NKIRAS2, NPAP1, NPHP4, NPHS1, NPY6RP, NRDE2, OPRD1, OPRM1, OR10H2, OR2B6, OR2F1, OR2S2, OR7C2, OR7E24, OTOF, P2RY4, PAK1, PAPPA2, PAX2, PAX8, PCDHA6, PDE1B, PDZD7, PHLDA3,
PI4K2A, PIK3C3, PIK3CG, PIK3R4, PIP4K2A, PPARD, PPIAL4A, PPP2R2A, PRAMEF10, PRDM10, PRDM13, PRG4, PRX, PSG11, PTGER3, PURG, QPCTL, RAB35, RAB7A, RAD21L1, RANBP10, RBM26, REXO4, RIC3, RIF1,
RNF10, RNF146, RNF40, RPL5, RPL6, RPS13, RPS2P45, RPS6KB2, RRH, RRN3, RRN3P1, RXFP3, SCIN, SERPINA7, SGCD, SH2D3C, SHANK1, SKIL, SLC14A2, SLC18A3, SLC22A13, SLC49A3, SLC4A5, SLC67A2, SLC7A4,
SLC9A5, SNTB2, SOX10, SPAG7, SPATA31F2P, SPIN2A, SQSTM1, ST8SIA2, STK17A, SUPT5H, SYCE1L, SYN3, TACR1, TAF6L, TAP2, TAS2R14, TBC1D12, TCF3, TCL6, TEX11, THAP4, THPO, TIMM17A, TLL2, TMPRSS5,
TNFSF18, TNKS, TNMD, TRBC2, TRBV10-2, TRIM10, TRPC3, VIM, VN1R1, VPS53, VWA7, WNT6, WRNIP1, XCR1, YWHAH-AS1, ZBTB7A, ZFAND3, ZFHX2, ZIC4, ZNF154, ZNF224, ZNF235, ZNF3, ZNF668, ZZEF1

Down-regulated or lower (300):
POU3F3, ELAC1, TMSB10, SP3P, USH2A, EPCIP, PRDM8, CAPN10, MIR9-1HG, SLCO1A2, ECH1, PCYT2, DALRD3, ABHD8, PKNOX1, GSN-AS1, APOC4, RPS4X, DUS4L, ZNF280B, PELP1, BRD8, ACTL7B, HABP4, H2BC14,
PLSCR2, STAM2, IARS2, XYLB, NOL12, RTL10, SOCS7, RECQL5, KCNH6, SIRT5, DMAC2L, DKFZP434C153, PCDHB1, TCF20, ADGRB2, CLIP4, INSL6, AKAP4, SLC30A5, HDAC6, TMEM151B, STRA13, TAOK2, TOM1, RPLP0,
DGCR2, RPS24, CCDC85B, TBR1, PMS2P3, MTHFR, SMAD9, NELFA, TNP2, NECTIN1, RS1, APOL5, SMG7-AS1, ABCC8, BCKDHB, LOC100287590, FAN1, CYP2A7P1, ZNF639, TRMU, LATS1, ARNT, RPS18, ANGPT4, ADAMTS8,
ZBTB48, MGAT5, FAM3A, HMHB1, TNP1, NEURL1, LZTR1, GJA5, TNK2, CACNA1G, CCDC121, ST7L, SLC39A9, MRNIP, ZFPL1, CA5B, ADAM18, HS6ST1, LOC100272228, EMILIN2, GRIN2B, FOXA2, TEF, VPS13D, TXNRD2,
RPL39, CCT8L2, TSPY1, THAP7, SLC22A14, CYLC2, SIRT7, STMN3, HTR5A, CATSPERZ, ADAM5, MMP26, NAA80, TULP2, GNPDA1, SCN2B, ALDH6A1, FAM182B, ELP6, PLPPR2, SLC6A6, PREX2, IKBKB, ACTR1B, PMS2P4,
BAZ2A, NAG18, CEBPB, NEUROD4, PRKAG2, RIN1, DNAJC28, SDAD1, PTCH2, FBXO24, ERN2, SAP30, ZCCHC4, CCDC70, ATF6B, FGF8, PPIA, EEF1A1, ALDH1L1, NRG2, SSTR1, RPS27, BBIP1, SLC25A10, CDH22,
BAIAP3, HTR1D, PCDHA2, FUT7, ARFGAP2, FRS3, AP4S1, CPSF7, DXO, LOC79999, LILRA2, CNTRL, H2BC11, HOXD12, CCDC22, ABCD4, ZC3H7B, SPATA6L, AGPAT3, PHF1, PPARA, TUBA8, GSG1, RARA, PHF24,
CANX, ZNF391, TREX1, CACNA1I, PGS1, KSR1, HPCAL4, GSTCD, CSPG5, SMIM8, ZNF614, APBB3, SPATA6, RPL41, POLDIP3, RPS15, ABCB11, OR1G1, MOS, NOP14-AS1, TMCO6, PCYT1B, ARHGAP28, SYT5, ADGRE3,
GRIK1, ZNF613, LRAT, SLITRK2, NR6A1, CRYGC, PTCD2, JPH3, DLGAP1, RPL32, ANO10, TAS2R4, LILRA5, APC2, UBASH3A, KCNB2, CHRD, DHX29, NLGN3, TSSK1B, ACBD4, LRRC75B, RHEB, SPIDR, PCDHGA9,
EPOR, KAT8, USP27X, SERGEF, SLC12A4, CCDC177, SMC2, SMARCA2, AMOT, MMP20, NAGA, CFAP410, GRM7, HEMK1, CACNA1F, BPNT1, MCF2L-AS1, MAP3K12, CDK16, TIGD6, NACA2, PSMD4, RASGRF1, MTSS2, MAPK11,
LILRA1, PIGO, PTGES2, CNGA3, CBL, TDRD1, MBTPS2, CRACDL, ADAM22, MRPS18C, DTX2P1-UPK3BP1-PMS2P11, HTR7P1, ARHGAP35, RPS4Y1, EPB41L4A, PIP4K2B, SPATA31C2, CEP162, TAB1, MPL, STAG2, AKAP6, PLCH1, CATSPERB, ALG12,
USP53, ONECUT1, KYAT1, TEX13A, MCM3AP-AS1, RGR, SPATA1, DIDO1, ENTREP2, IGHG1, PACS1, RPS10, DYRK1A, THTPA, TSBP1, TNNI3K, RPS23, MRPL12, CEP68, COQ8B, KPTN, ACRV1, FAHD2A, LIN7B, COPA
